BRD-K19220233_JNK-9L_SKBR3_24_h_3.33_um
Homo sapiens, Harmonizome dataset LINCS L1000 CMAP Signatures of Differentially Expressed Genes for Small Molecules

Set type: small molecule perturbation
Association: gene-small molecule associations by differential expression of gene following small molecule perturbation
Measurement: gene expression by L1000 assay

Increased expression (109):
- 1060P11.3
- ABAT (4-aminobutyrate aminotransferase)
- ADA2 (adenosine deaminase 2)
- AGT (angiotensinogen)
- ALDH5A1 (aldehyde dehydrogenase 5 family member A1)
- ANXA9 (annexin A9)
- APPBP2 (amyloid beta precursor protein binding protein 2)
- AQP1 (aquaporin 1 (Colton blood group))
- ATF3 (activating transcription factor 3)
- BHMT2 (betaine--homocysteine S-methyltransferase 2)
- BMP2 (bone morphogenetic protein 2)
- BTG2 (BTG anti-proliferation factor 2)
- CALB1 (calbindin 1)
- CCL20 (C-C motif chemokine ligand 20)
- CCN2 (cellular communication network factor 2)
- CDKN1B (cyclin dependent kinase inhibitor 1B)
- CELF2 (CUGBP Elav-like family member 2)
- CHERP (calcium homeostasis endoplasmic reticulum protein)
- COL4A5 (collagen type IV alpha 5 chain)
- COL6A1 (collagen type VI alpha 1 chain)
- COTL1 (coactosin like F-actin binding protein 1)
- CRYAB (crystallin alpha B)
- CRYL1 (crystallin lambda 1)
- CXCL8 (C-X-C motif chemokine ligand 8)
- CYP1A1 (cytochrome P450 family 1 subfamily A member 1)
- DMD (dystrophin)
- EGR1 (early growth response 1)
- EGR3 (early growth response 3)
- ERBB4 (erb-b2 receptor tyrosine kinase 4)
- ESR1 (estrogen receptor 1)
- FAM8A1 (family with sequence similarity 8 member A1)
- FEZ1 (fasciculation and elongation protein zeta 1)
- GATM (glycine amidinotransferase)
- GNAI1 (G protein subunit alpha i1)
- GPM6B (glycoprotein M6B)
- GPX3 (glutathione peroxidase 3)
- GRB14 (growth factor receptor bound protein 14)
- H1-2 (H1.2 linker histone, cluster member)
- H2BC4 (H2B clustered histone 4)
- H2BC5 (H2B clustered histone 5)
- H2BC8 (H2B clustered histone 8)
- HLA-E (major histocompatibility complex, class I, E)
- HMGCS2 (3-hydroxy-3-methylglutaryl-CoA synthase 2)
- HMOX1 (heme oxygenase 1)
- IFITM1 (interferon induced transmembrane protein 1)
- IFITM2 (interferon induced transmembrane protein 2)
- IGFBP2 (insulin like growth factor binding protein 2)
- IGFBP3 (insulin like growth factor binding protein 3)
- IL17RB (interleukin 17 receptor B)
- IL2RG (interleukin 2 receptor subunit gamma)
- ITGAV (integrin subunit alpha V)
- ITM2A (integral membrane protein 2A)
- JUN (Jun proto-oncogene, AP-1 transcription factor subunit)
- KLF10 (KLF transcription factor 10)
- LMO4 (LIM domain only 4)
- LYN (LYN proto-oncogene, Src family tyrosine kinase)
- MAOA (monoamine oxidase A)
- MEF2C (myocyte enhancer factor 2C)
- METRN (meteorin, glial cell differentiation regulator)
- MICB (MHC class I polypeptide-related sequence B)
- MINDY1 (MINDY lysine 48 deubiquitinase 1)
- MIR22HG (MIR22 host gene)
- MMP9 (matrix metallopeptidase 9)
- MT1E (metallothionein 1E)
- MXI1 (MAX interactor 1, dimerization protein)
- NACC2 (NACC family member 2)
- NME4 (NME/NM23 nucleoside diphosphate kinase 4)
- NQO2 (N-ribosyldihydronicotinamide:quinone dehydrogenase 2)
- NR1D2 (nuclear receptor subfamily 1 group D member 2)
- NR4A2 (nuclear receptor subfamily 4 group A member 2)
- NRN1 (neuritin 1)
- OLFM1 (olfactomedin 1)
- PAH (phenylalanine hydroxylase)
- PAM (peptidylglycine alpha-amidating monooxygenase)
- PDZK1 (PDZ domain containing 1)
- PECAM1 (platelet and endothelial cell adhesion molecule 1)
- PEG3 (paternally expressed 3)
- PITPNC1 (phosphatidylinositol transfer protein cytoplasmic 1)
- PLAT (plasminogen activator, tissue type)
- PLCB1 (phospholipase C beta 1)
- RAP2C (RAP2C, member of RAS oncogene family)
- RBP1 (retinol binding protein 1)
- RBP4 (retinol binding protein 4)
- RHOBTB3 (Rho related BTB domain containing 3)
- RNF128 (ring finger protein 128)
- SAT1 (spermidine/spermine N1-acetyltransferase 1)
- SERPINA3 (serpin family A member 3)
- SERPINF1 (serpin family F member 1)
- SLC4A4 (solute carrier family 4 member 4)
- SOD2 (superoxide dismutase 2)
- SRPRA (SRP receptor subunit alpha)
- STC2 (stanniocalcin 2)
- STK10 (serine/threonine kinase 10)
- STK26 (serine/threonine kinase 26)
- TENT5A (terminal nucleotidyltransferase 5A)
- TFF1 (trefoil factor 1)
- TFPI2 (tissue factor pathway inhibitor 2)
- THBS4 (thrombospondin 4)
- TIMP3 (TIMP metallopeptidase inhibitor 3)
- TIPARP (TCDD inducible poly(ADP-ribose) polymerase)
- TPP1 (tripeptidyl peptidase 1)
- TRBC1 (T cell receptor beta constant 1)
- TSPAN1 (tetraspanin 1)
- TSPAN7 (tetraspanin 7)
- TTC3 (tetratricopeptide repeat domain 3)
- XIST (X inactive specific transcript)
- YTHDF1 (YTH N6-methyladenosine RNA binding protein F1)
- ZIC1 (Zic family zinc finger 1)
- ZNF91 (zinc finger protein 91)

Decreased expression (108):
- AQP3 (aquaporin 3 (Gill blood group))
- FGFR2 (fibroblast growth factor receptor 2)
- KRT18 (keratin 18)
- RARRES1 (retinoic acid receptor responder 1)
- STIP1 (stress induced phosphoprotein 1)
- INHBA (inhibin subunit beta A)
- MSL1 (MSL complex subunit 1)
- CEACAM5 (CEA cell adhesion molecule 5)
- CHGB (chromogranin B)
- WASHC4 (WASH complex subunit 4)
- ELOVL1 (ELOVL fatty acid elongase 1)
- ZDHHC13 (zDHHC palmitoyltransferase 13)
- ENC1 (ectodermal-neural cortex 1)
- TWF2 (twinfilin actin binding protein 2)
- RRM2 (ribonucleotide reductase regulatory subunit M2)
- LRIG1 (leucine rich repeats and immunoglobulin like domains 1)
- GABRE (gamma-aminobutyric acid type A receptor subunit epsilon)
- TFRC (transferrin receptor)
- SPRR3 (small proline rich protein 3)
- SLC5A6 (solute carrier family 5 member 6)
- COL10A1 (collagen type X alpha 1 chain)
- GAS1 (growth arrest specific 1)
- HSP90AA1 (heat shock protein 90 alpha family class A member 1)
- CMAHP (cytidine monophospho-N-acetylneuraminic acid hydroxylase, pseudogene)
- CASC3 (CASC3 exon junction complex subunit)
- MED24 (mediator complex subunit 24)
- NOP56 (NOP56 ribonucleoprotein)
- RPS4Y1 (ribosomal protein S4 Y-linked 1)
- ECD (ecdysoneless cell cycle regulator)
- KRT4 (keratin 4)
- KRT13 (keratin 13)
- SRSF6 (serine and arginine rich splicing factor 6)
- G3BP1 (G3BP stress granule assembly factor 1)
- DEPP1 (DEPP autophagy regulator 1)
- ABLIM1 (actin binding LIM protein 1)
- JCHAIN (joining chain of multimeric IgA and IgM)
- SNRPB (small nuclear ribonucleoprotein polypeptides B and B1)
- ALDH3A1 (aldehyde dehydrogenase 3 family member A1)
- TNFSF4 (TNF superfamily member 4)
- YBX3 (Y-box binding protein 3)
- TBC1D4 (TBC1 domain family member 4)
- TRIM29 (tripartite motif containing 29)
- PLCB4 (phospholipase C beta 4)
- HMGCS1 (3-hydroxy-3-methylglutaryl-CoA synthase 1)
- CEACAM6 (CEA cell adhesion molecule 6)
- DPYSL3 (dihydropyrimidinase like 3)
- KRT15 (keratin 15)
- GPX2 (glutathione peroxidase 2)
- SLC12A2 (solute carrier family 12 member 2)
- GPD1L (glycerol-3-phosphate dehydrogenase 1 like)
- H2AX (H2A.X variant histone)
- DHCR24 (24-dehydrocholesterol reductase)
- MMP11 (matrix metallopeptidase 11)
- MMP12 (matrix metallopeptidase 12)
- ST7 (suppression of tumorigenicity 7)
- INHBB (inhibin subunit beta B)
- PRKCD (protein kinase C delta)
- ATP1B1 (ATPase Na+/K+ transporting subunit beta 1)
- FGB (fibrinogen beta chain)
- EIF1AY (eukaryotic translation initiation factor 1A Y-linked)
- UBE3C (ubiquitin protein ligase E3C)
- VOPP1 (VOPP1 WW domain binding protein)
- CD24 (CD24 molecule)
- S100A11 (S100 calcium binding protein A11)
- SOCS1 (suppressor of cytokine signaling 1)
- NET1 (neuroepithelial cell transforming 1)
- MELK (maternal embryonic leucine zipper kinase)
- PSMG1 (proteasome assembly chaperone 1)
- RFC4 (replication factor C subunit 4)
- ZWINT (ZW10 interacting kinetochore protein)
- HSPH1 (heat shock protein family H (Hsp110) member 1)
- SLPI (secretory leukocyte peptidase inhibitor)
- TAGLN2 (transgelin 2)
- IL1R2 (interleukin 1 receptor type 2)
- CKS1B (CDC28 protein kinase regulatory subunit 1B)
- FA2H (fatty acid 2-hydroxylase)
- SMC4 (structural maintenance of chromosomes 4)
- TYMS (thymidylate synthetase)
- AKR1B10 (aldo-keto reductase family 1 member B10)
- CSE1L (chromosome segregation 1 like)
- C2CD5 (C2 calcium dependent domain containing 5)
- PCNA (proliferating cell nuclear antigen)
- S100A9 (S100 calcium binding protein A9)
- DDX3Y (DEAD-box helicase 3 Y-linked)
- ADGRG2 (adhesion G protein-coupled receptor G2)
- TMEM97 (transmembrane protein 97)
- JPT2 (Jupiter microtubule associated homolog 2)
- DCK (deoxycytidine kinase)
- CEP15 (centrosomal protein 15)
- DEGS1 (delta 4-desaturase, sphingolipid 1)
- CRIP1 (cysteine rich protein 1)
- AHNAK (AHNAK nucleoprotein)
- CLU (clusterin)
- GALE (UDP-galactose-4-epimerase)
- KDM5D (lysine demethylase 5D)
- FAM111A (FAM111 trypsin like peptidase A)
- CYP1B1 (cytochrome P450 family 1 subfamily B member 1)
- BLMH (bleomycin hydrolase)
- S100A7 (S100 calcium binding protein A7)
- HSPA8 (heat shock protein family A (Hsp70) member 8)
- OPN3 (opsin 3)
- RIN2 (Ras and Rab interactor 2)
- MTHFD2 (methylenetetrahydrofolate dehydrogenase (NADP+ dependent) 2, methenyltetrahydrofolate cyclohydrolase)
- KRT7 (keratin 7)
- NTS (neurotensin)
- HSPA1A (heat shock protein family A (Hsp70) member 1A)
- RUFY3 (RUN and FYVE domain containing 3)
- ALCAM (activated leukocyte cell adhesion molecule)
